# Cisapride-250 mg/kg in Corn Oil-Rat-Intestine-1d

Organism: Rattus norvegicus
Source: Enrichr library DrugMatrix
Set type: genes differentially expressed in rat or human cells and tissues after a compound
Resource: https://ntp.niehs.nih.gov/drugmatrix/

Up-regulated or higher (259):
Fzd5 Nedd4 Ldha Lgals3 Rpl32 Cyp17a1 Marchf9 Bicra Sult2b1 Adora3 Fos Enpp3 Ucp2 Nherf1 Gpcpd1 Rnasel Atosb Cubn Leng9 Pmp22 Ankrd13c Prap1 Slc25a45 Mme Nedd4l
Inpp5b Creb1 Stap2 Acadm Src Zfp598 Faap24 Popdc2 Ibsp Rai14 Selenoi Pola2 Selenop Psma2 Acta2 Stk38 Gnb1 B3gnt7 Sod2 Gsta2 Acox1 Rhog Sctr Trak1 Arf4
Abhd2 Pafah1b1 Rbm10 Abcc2 Aqp7 Epcam LOC679725 Retsat Pdlim1 Pnpla2 Glod5 Rnf19a C13h1orf116 Cyp3a9 Rab6a S100g Zfand6 Bles03 Slc20a1 Slc39a8 B3GNT1 Chst10 Pttg1ip Atp1a3 Abhd17c
Ndel1 Dab2ip Eps8 Ivns1abp P2rx2 Dgat2 Arhgap27 Hadh Mgat3 Tnip1 Pgap4 Nlgn2 Foxn3 Slc34a2 Mgp Ndufs7 Cndp1 Sec23a Pdcd6 Rere Atp5f1a Fmo5 Pecr Slc2a2 Bri3
Pld2 Fat1 Camk2b Cgref1 Slc5a1 Inhbe Abhd6 Vamp1 Vamp4 Dpm2 Cdhr5 Slc7a7 Cdr2 Ldhal1 Cideb Dnpep Cib1 Ifngr1 Sec31a Cldn7 Mapk6 Dync1i2 Cyp4b1 Nptxr Ubl3
Optn Hrg Baat Papss1 Plin3 Cdk11bl1 Fabp2 Rab24 LOC120101643 Acsl3 Cipc Mmp2 C13h1orf115 Numb C1h19orf12 Alpk3 Anpep Katnbl1 Rnf128 Akr1c14 Furin Fibp Vps51 Paxip1 Nfkb1
Ddc Dhrs11 Tmlhe Ptprr Ada Ghdc Pitpna Slc6a8 Dsp Vil1 Zfp36 Papola Cdc42 Slc39a4 Tfg Ezr Fabp1 Nomo1 Etnk1 Apoa1 Gfra3 Fkbp5 Asxl1 Pck1 Slc16a3
Arfgap3 Itprid2 Tnf Pnrc1 Slc13a2 Perp Spsb1 Reep6 Jun Msl2 Bst1 Slc15a1 Med1 Cdh17 Banf1 Csde1 Capn15 Herpud1 Sdcbp Wsb2 Shmt2 Asic3 Dynll1 Ppp4r3a Dusp2
Kcna2 Maob Papss2 Slc46a1 Foxa3 Dapk1 Scn4a Mrps5 Cyb5a Rheb Dpp4 Ap2m1 Coxfa4l3 Ephx2 Tacr1 Dusp7 Adra1b Tm4sf4 Sars1 Mtrf1l Dyrk2 Slc2a5 Rrp7a Orm1 Rps8
Bpnt1 Secisbp2l Cnn1 Abhd8 Maf Atp1b1 Tep1 Serpini2 Acsl5 Agpat1 Hmga2 Atp7b Pabir1 Mdh2 Bcas1 Vdac3 Gstp1 Muc17 Pcyt1a Aldh3a2 Ei24 Slc3a1 Slc2a9 Pklr Rps6
Calml4 Lage3 Plpbp Akr7a3 Pgcka1 Stk10 Xdh Cltc Net1

Down-regulated or lower (341):
Rab11a, Rps17, Lyar, Aamdc, Comtd1, Snrpb, Spcs3, Rps10, Myh9, Tubb5, Mgat2, Acp5, Jchain, Mrps25, Serbp1, Rpl6, Gpx2, Rack1, Pycard, C1qc, Rpl23, Usp5, Sec23b, Cyp3a18, Med21,
Pdia3, Tff3, Polr2f, Cldnd1, Ostf1, Tmem176a, Mvd, Rpl10a, Rps11, Akr1b15, Chgb, Mrps23, Pacc1, Casp7, Nedd8, Cmbl, Bola3, Srsf11, Eef2, Ttn, Eif5, Plac8, Psmd12, Bloc1s2, Cuta,
Pgls, C1qb, Hnrnpm, Acaa2, Gmfg, Ugdh, Akr1a1, Mrpl28, Hpgd, Txn1, Rpl29, Tfam, Tpm4, Tgoln2, Copb2, Cdk9, Chchd3, Commd6, Psme2, Gk, Hsd17b2, Puf60, Pdia4, Sub1, Npc2,
Auh, Tmem14c, Comt, Lamp2, Rps20, Ndufb8, Sparcl1, Hopx, Cdc50a, LOC685548, Tspan8, Eif2s2, Uqcrh, Psme1, Atp5f1c, Copz1, Lrp1, Cope, Slc4a4, Mrfap1, Pet100, Ndufb10, Rpl12, Eif3g, Timm8a1,
Zfp36l1, Hspa5, Eif2s1, Tmem223, Fgf9, Pitpnb, Pkp2, Cycs, Mif, Eif4a1, Pmm2, Hspe1, Ctss, Rsrc2, Adprs, Hnrnpf, Mrpl53, Ldlr, Sap18, Cfl1, Nop53, Micos10, Aifm1, Ythdf3, Cmc1,
Pdcd6ip, Ccdc12, Nr1h2, Mpc1, Ndufb5, Tmed2, Nubp1, Sft2d1, Vim, Si, Dcn, Srsf5, Prelid1, Col6a1, Klf5, Ubl4a, Tmem256, Psmb10, Atp5po, Cdkn2b, Grpel1, Crb3, Calm3, Eef1b2, Skap2,
Macroh2a1, LOC100910973, Hand1, Cyb5b, P4hb, Gda, Prps1, Exosc4, Aldh18a1, Scn7a, Rps19, Zg16, Col4a1, Lamp1, Kansl1l, Itpa, Rab5if, Ndufa10l1, Slc40a1, Nsa2, Serp1, Dus1l, Trir, Scoc, Cisd1,
Tagln, Rpl10, Dctpp1, Selenow, Ldhd, Adh1c, Rps15, Rpsa, H1f0, Acadl, Tmed7, Psmb9, Atp6v0b, Atp5mf, Ctsc, Msmo1, Prdx2, Mcrip2, Canx, Prph, Mrpl9, Ak3, Psma5, Usp3, Actl6a,
Ola1, Tmem147, Septin2, RGD1565157, Cxcl12, Cmpk1, Psmb4, Manf, Igfbp5, Cdv3l1, Mrpl18, Sf3b2, Sephs2, Myh11, Cul3, Acads, Tmpo, Slc7a9, Tagln2, Ca2, Ptpn18, Tmem205, Lgals3bp, Eci3, Rpl39,
Gdi2, Wbp2, Bsg, Tnc, Upp1, Pts, Cisd3, Arf5, Ppa1, Atp5f1d, Isca1, Psmd2, Dnase1l3, Postn, Dstn, Hspa8, Ppp2r1b, Ssr3, Trpv6, Iars1, Sdhb, Anp32e, Psmb3, Ppp1ca, Col18a1,
Mrpl16, Uso1, Psmc4, Acadvl, Khk, Cd74, Cox7b, Tbca, Sec22b, Slc25a10, Selenoh, Hmgcs1, Immt, Cbfb, Sparc, Dnajc3, Psma4, Lsm5, C1qa, Pigr, Yrdc, Gars1, Mrpl32, Prdx1, Psmc2,
Cstb, Tuba1b, Itm2c, Rbbp7, Anxa1, Rbis, Uqcc2, Anapc11, Selenof, Dnaja2, Tspan1, Nsun2, Nfe2l2, Ciao2a, Pnpt1, Oas1k, Dek, Echs1, LOC366772, Ttc13, Hmgn1, Sdf2l1, Csrp1, Pfdn5, Cebpa,
Agpat2, Mrps35, Lyz2, Ddx1, Tmed9, Ybx1, Ctsz, C1h11orf58, Sar1b, Vps29, Stat3, Slc4a7, Npm1, Samm50, Atp5mc1, Lsm8, RGD1563521, Pnp, Tmem97, Bet1, Uqcrc2, Psmb7, Bola1, Rpl35a, Lamtor2,
Cyp51, Cd63, Tmed10, RT1-DMb, Isyna1, Emc10, Ywhah, Churc1, Sc5d, RT1-Da, Atp5mc2, Tmed4, Wdr83os, Tcp1, Muc13, Gabarap
